# CRCGN015_MCF10A_48H:M07

Organism: Homo sapiens
Source: Harmonizome dataset Carcinogenome Chemical Perturbation Carcinogenicity Signatures
Set type: small molecule perturbation
Association: gene-small molecule perturbation associations by differential expression of gene following small molecule perturbation
Measurement: gene expression by L1000 assay

norethynodrel 100.3 um perturbation at 48 h in MCF10A (Carcinogenome)

Increased expression (1000):
LGMN, PLA2G15, ABCG4, P3H3, ZBTB39, CCDC86, CNMD, KCNJ6, IL36A, CCDC9, TLR6, ZNF507, NOSIP, PNKP, KIT, FEV, MKS1, SLC8A2, EFEMP2, RCBTB2, TUBA8, ZIC3, ZMAT4, PLEKHO2, KIR3DL3,
ADCYAP1R1, SSBP3, PARP11, ZFP91, PHAF1, GPATCH3, TSSC4, CBFA2T3, TAS2R4, ADARB2, ZNF385D, CABP5, PYHIN1, GRIN2A, KIF5A, SCN5A, SLC17A7, RRH, CD207, CNTNAP1, WRNIP1, CLDN9, OTOR, IFNA13, TMC7,
SIGLEC5, ADAM21, PEX5L, PGPEP1, SIRT6, GJD2, MAGEL2, ZNF175, HMOX1, TLR4, KRT38, DAO, LOC128966601, ADAM30, FGF17, GHRH, PHC1, CCL16, SYP, PGLYRP4, ANKRD34C, CADM3, NMBR, DGKG, TBR1,
TSHB, CD300A, WASHC5, FOXJ2, OR2H1, OR5I1, GABRA1, CCR2, SLC22A13, LRCH1, CD33, IFT140, ZNF132, RDH8, CASR, CACNG2, TLX1, SLC38A7, KCNJ9, GPR63, OBI1, KIR3DL2, PRMT7, NRXN1, SPTBN5,
LUZP4, PRKCQ, SNCB, ACSM5, SLC24A4, ZNF506, TRIM49D2, APOBEC3F, GML, CDH20, IFFO1, TRIM49B, ELAVL4, CETN1, SIRPB1, RAB3IL1, STAT4, TAS2R13, DHX57, CHRM2, FAM117A, TERT, HLA-DOB, SPINT4, PRR7,
HYDIN, ZNF276, ANKRD44, KIAA1549L, PAMR1, ERAL1, SLC4A8, MINDY1, ATP6V1G2, ZNF671, TAAR2, PRH1-TAS2R14, HTR1E, GPR65, ADH1A, GHR, HOXA2, PLEKHA4, KLK15, ZBTB44, GPR162, OR10H3, CIITA, RNLS, LCP2,
KIR2DL5A, NEUROD2, GDF5, KIF21B, NCR2, ASCL3, PFKFB1, RBMY1J, SHFL, USP19, F9, ADPRH, RDH16, TJP3, NHLH1, MARCHF1, CYP2E1, CX3CR1, LGI2, MADCAM1, ZFPM1, SGPP2, PEAK1, VPS50, FAM174B,
POU6F1, RPGRIP1, RBM4B, CLCN4, CD180, WIF1, TMLHE, ADAM20, DNAH7, ABCA6, IMPG2, EDN2, ZNHIT2, SYN1, NTN3, BCL9, ALDH8A1, TMEM151B, KRT35, DCC, UNC5C, CPLX3, CXCR4, CD8A, ZNF548,
EPHB6, CYP2C8, KCNV1, KRT83, AGTR2, S1PR2, DRC4, GAL3ST4, BTNL2, OR1E2, NALF2, ENTPD2, C5, ABCB9, GNG7, AMPH, PRKCG, IHH, CD101, SLC6A1, BMP15, GOLGA6B, GNG13, GRAP2, KCND1,
ZNF222, DIPK2B, CNGB3, POMC, TP53, ACSM1, SFMBT1, GEMIN8, NYX, KIAA0513, FGF14, PSME3IP1, SLC5A7, KCNQ3, COLEC10, FICD, KLRD1, SMPDL3B, CYP7B1, INHBC, CARD8, SPHK2, MAP3K19, SYNE3, CTNNA2,
SLC5A4, ZBP1, TPO, COLQ, HPSE2, PLGLB2, PAPOLG, THRB, SIDT1, KCNA4, CFHR3, GEMIN7, SNTG2, ABCB11, SEC14L5, SALL2, EYA3, AMOT, MAT1A, KCNJ10, CBLN1, TTLL1, RGS6, CLEC1A, SLC25A38,
KCNB2, GJB4, SYT13, DOC2A, PDE11A, MAN1C1, SERPINF2, OR7C2, CCDC82, PDE6A, GRM6, ARHGAP24, RAB4B, CNTNAP3B, ARMCX5-GPRASP2, MC5R, OR7A5, FGL2, FCGBP, EFCAB6, PRKCE, WNT10B, FKRP, ART4, ITIH4,
CPLX2, HTR3B, SLCO1A2, WDR55, EFR3B, DNAH2, SP4, ONECUT1, NKX2-8, ZNF286A, TEX15, CEACAM4, KCNC1, CTAGE1, GHRHR, RGN, SHOX, ZNF343, SAMSN1, ATPAF2, SLCO1B1, GLI1, GPRIN2, OR1A1, ABHD6,
NHERF4, SUPT6H, CEBPE, NEUROD6, ZNF154, HIF3A, KCNQ4, HOXC8, MATN1, B3GALT5, CFAP44, GLI2, ZNF225, ZNF835, FOXH1, ZNF324B, KALRN, CAPN9, SCN8A, ZNF93, MTSS2, HTR5A, CD80, ZNF136, CD84,
GNG3, IL5RA, GFRA4, GPR52, CHD6, RPA4, NDST2, TEX13B, CYSLTR2, DEPTOR, MPP2, NPAS1, GABRG2, PSRC1, CRYBB1, CBX2, GLP1R, TNFSF8, TCEANC2, SCN4A, CPSF4, DENND4A, TOLLIP, CEP41, ERN1,
CA5A, ZFR2, ZNF787, OR10H1, BRD9, SMNDC1, KLRG1, TRPM3, ACADSB, OR2W1, ETV3, YOD1, SV2A, ACRV1, TBX19, HAND2, TAS2R16, PLG, TAAR5, EEF1AKMT4-ECE2, GFPT2, TBC1D30, MEGF8, BHMT, DNAAF3,
IFNA7, RARG, FSHR, IFNA21, IFNA10, PCDHB1, GPR85, CYP2W1, GPR50, PSKH1, BET1L, SRCAP, GABRB2, ZFP37, TNP1, CLEC5A, STK38L, ZNF221, LONRF3, PLA2G4C, CD3E, TAS2R8, DTNB, AQP8, TSPAN32,
MEF2C, GPRC5D, CHST4, AGPAT4, STXBP5L, POU4F2, CHRNE, CNNM2, ODAD2, BDKRB1, BCORL1, ADORA3, MAGIX, OR12D2, CUBN, EVX1, ANKRD37, MYH15, LRIT1, UPK1A, VRTN, TTPA, PAOX, PLEKHG5, IL11RA,
ZNF549, SIGLEC6, TRMT9B, B4GALNT1, PTAFR, ABCD2, CYLC2, GLT8D2, SMPD1, GNRHR, ITGA2B, ATOH1, TBC1D17, C8A, TET3, PRDM16, B3GALT1, GPR183, CD5L, GJC2, IKZF1, AOC2, CASP10, VRK3, SLC26A1,
FAM124B, SERPINB9, GNAT1, RASA4B, C3AR1, VN1R1, SALL1, FN3K, CACNA1E, G6PC2, P2RX3, TTC17, SLC18A1, SH3GL2, IKZF3, TXK, HAP1, TEC, KLF12, FSCN3, AANAT, FAABTP, OR12D3, LHX3, KDM4C,
TLR1, NANOS3, CCL4, GNAT2, BAIAP3, OR7C1, HRH4, HLA-DMB, FGR, RASA3, ZNF423, ZNF778, CPNE6, ANKMY1, FAM90A1, ADCYAP1, ZNRF2, DNAJC17, BTBD8, SLC43A1, SLC14A2, FGD2, MYO16, USH2A, ATF7IP2,
PCDHGA9, LIPC, LGALS13, NXF3, TBX21, AMELY, HAMP, ST7L, STMN3, BRAF, GRM2, KRT33B, GRIN2B, MASP2, TTLL4, GNGT2, PDE1C, PRSS16, OR7A17, TFDP3, CNGA3, FPGT-TNNI3K, LIN9, KIR3DL1, NIBAN1,
CAMK2A, TBC1D8B, LOC124903372, HSPA1L, ZNF821, ATF7, NNAT, SLC17A1, SPICE1, SLC17A4, OTC, BPY2B, ZNF816, GRM7, CEP72, OR1A2, KCNAB3, HOXC5, MPIG6B, CCDC71, MMP27, NABP1, BARX2, SIRT1, CNGB1,
ABL1, HID1, NIPSNAP3B, GSTT4, HOXC11, CCDC177, ZNF688, RFX3, MYO1F, CEP164, UBQLN3, CCDC57, ST8SIA4, CA14, SLC68A1, TP53TG5, PCDHA10, MS4A5, TRPM6, KLRF1, CYP4A11, DNAH17, WIPF2, CABP1, DFFB,
RHEX, ZNF26, GRID2, SLC12A5, DENND1C, SLC13A3, ARR3, ZPBP, SNTG1, WDR4, PPFIBP2, TM6SF1, GRK1, RRAGB, HSPA1A, CYBB, LRRC15, FSHB, SLC8B1, PLCL2, ABHD14A, ENTPD7, TRPV4, FLT3LG, SLC38A12,
RBPJL, FMO3, PTPRR, TLL2, PPP2R2B, ACVR2B, TRPV1, ZNF235, RNF122, TPST2, CST8, IFT22, JUN, SLC22A11, PCNX2, RADX, WRN, TMEM97, TMEM156, AMHR2, TRIM62, ARID3B, SIGLEC9, ZNF157, STMN4,
FGF5, BMP2K, GZMH, TGFB3, SLC30A10, ZNF140, PSMD13, NHEJ1, FGF1, GPR75, SLC17A2, CYP3A7-CYP3A51P, TSNAXIP1, FAM204A, HROB, UCP3, UBTD1, TMOD2, HTR1B, DNAJC22, MAPK8, GLRA1, CLCN1, HRK, GIMAP4,
PACSIN3, HPGDS, DRD5, SLITRK3, SPSB1, SLC16A8, FRY, AK5, MYOM1, GTF2IRD2B, ATG13, TTC38, OPLAH, HHIPL2, IFNA16, HCN2, LMX1B, MROH9, SPOUT1, TDRKH, MGAT4C, ADGRF1, SHC3, PPFIA2, CNTN2,
RHOH, ATP1B2, HPX, DOK2, CD1E, DNAJA4, ZNF444, OR7E24, KCNA3, NXF2B, IL19, ZNF10, CLDN14, PCCA, NEURL1, C8B, CRHR2, AP3B2, SMPD2, NRXN3, ZNF3, EEF1AKMT3, GRK6, PWWP3A, SLC6A11,
NANOS1, DLGAP2, CHIA, TSBP1, CASS4, BCL2, FAM131B, HTR6, LUZP2, ODF1, ANXA9, ELF3, KCNN1, GPR3, HAO1, FBLN2, THAP3, OR52A1, SLC2A14, SPATA6L, PAX7, STX1A, CALY, BRINP1, P2RX4,
RFX2, HYI, TTBK2, PCDHA3, SNAP25, SEC31B, GRM5, ARHGEF9, ZNF613, CRMP1, GRIA4, HTR1A, BSN, CACNG3, ZNF107, MTHFSD, TREM2, GAGE1, IFNAR1, HSD17B3, ADAM11, ITGA4, DNAI4, KCNC3, ZCWPW1,
ABCA2, SLC25A22, SNX15, NR6A1, FAIM2, BEAN1, ASGR2, RAD51D, FTCD, CORT, MOCS1, DYRK3, GTPBP10, PLXDC1, CDC14A, PADI2, SLC6A5, BRS3, EDA2R, SCN11A, FBXO46, CDC34, UGT2B10, SPACA1, GABRA6,
SLC6A12, DPP6, ZNF749, DCHS2, DNAH6, PREX2, TMEM39B, DUSP8, MOG, MAGEC3, PAX8, GABRQ, ARHGEF26, NAXE, MYEF2, KIF5C, ANGPTL3, ADAM2, GFM1, HCRTR1, NOX3, FAM107A, SLC38A4, CPLANE2, ZP2,
RAVER2, SLITRK2, ADH6, STK16, HNF4G, PHLPP2, PIP5K1C, CRYBA1, KLC3, INPP5J, TG, CRYBA4, KDM4D, STARD8, ITIH1, CATSPERH, MTMR7, ADAM22, FMO4, CNKSR2, CTXND1, IL25, CHRNB3, RNF25, EPB41L5,
ACSL6, GPR25, ZNF155, HS3ST3B1, SLC22A2, TRIM46, PTPN9, LILRA1, KCNH4, CHRFAM7A, EFNA2, IL7R, GPLD1, OR2S2, DIAPH3, STON1-GTF2A1L, UTS2, KCNJ14, TSPOAP1, IVD, IFNA8, GLRA2, SCN9A, KLF15, OR1D2,
OMG, LY6G5C, SLC30A3, THRA, SH3TC2, NEUROG3, ZNF493, CIBAR1, RIC8A, APOC2, PBX2, FCGRT, OGFOD2, ENPP1, PPIL6, KNG1, MAGEH1, SCAI, IL1RAPL2, FAM234B, SPATA31C1, OLFML3, MLLT1, CACFD1, ARHGAP22,
NOL10, VCY1B, PFKFB4, TAF6L, TBX1, ATP8B3, CLDN8, PTPRD, SNAP91, KCNV2, TEK, BEND5, RLBP1, LOC124900388, FANCF, KRT32, KLHL11, SSX3, NCR3, TLN2, TFPT, SLC1A2, TRPV2, TSPY2, TRHR,
RXFP3, ASMTL, TRIM66, PON1, UPK3A, SERPINA10, RAPGEF1, SKI, UCN, CSF1, ERAP1, SLC2A3, FPR3, SGF29, OR2B2, FASTKD4, NPY2R, LGALS12, ARC, CD8B, NME8, PCDHB13, LAIR1, SORCS3, ZNF585B,
TEX12, PRKG2, PVRIG, SLC35B1, IKZF2, SIX6, H1-1, MCF2L2, CRB1, ZNF253, PTGS1, LPAR6, ANGPTL2, SCD5, MTNR1A, MUTYH, KLF8, CINP, ELAVL2, KCNG2, METTL1, ANKS1B, NOX4, SLC28A3, MKRN3,
PKD2L1, MIMS2, EPCIP, BMP8A, ATL2, PSG2, ADAMTS20, TRPC5, ZC4H2, PGR, TBX4, TNFRSF17, NTNG2, NSUN7, HPS1, CBL, HS1BP3, COL19A1, SLC52A1, FPR2, AKAP5, CBARP, AGK, GCLM, RGSL1

Decreased expression (1000):
MT2A, KRT14, HSPB1, ANXA3, GTF2A2, CLTC, MSMO1, IARS2, PCNA, CD58, DSG2, AKT1, KCNK1, YME1L1, ZDHHC6, STAMBP, WDR12, UTP11, XPNPEP1, DCK, LYPLA1, CAV2, PYGL, SDHB, CDK7,
FKBP3, TUBB6, LAMTOR3, BLVRA, PCBD1, HACD2, SLC35F2, TXNDC9, TSPAN3, UFM1, HDAC2, SYNGAP1, SEC31A, ASCC3, CBX3, VPS4B, NCOA4, CDC123, MEX3C, ATP5F1E, CMC2, INTS12, MYC, AIMP2, LDHD,
IDI1, PDCD6IP, CTSC, MCUR1, ACTR10, PRMT5, HNRNPR, MELK, RPS15A, SLC39A6, USO1, RAI1, MRPL12, PRDX1, UROS, SMAD2, FASTKD3, TIMM9, TARS1, G3BP1, EBNA1BP2, UCK2, PRRC1, FSTL3, ANXA7,
PARP4, ARPP19, BZW1, PSMA4, ITFG1, NARS1, DHX15, ABCE1, CCT6A, PRELID3B, MRPL3, PDCD10, PIGH, ENOPH1, SEC24B, ESD, RNF103-CHMP3, ARL6IP5, S100A14, COPS4, ASAH1, HNRNPF, CREG1, ELOVL6, NEK7,
HSD17B7, PPIC, CNDP2, JPT1, PSMD8, JTB, ATP6AP2, H2AZ1, DECR1, RTRAF, EAPP, PPCS, MRPL33, TASOR2, ABI1, RNASE7, LAMA5, PRPS2, DSTN, FHL2, COQ2, KRT17, ATMIN, CYCS, NDUFB3,
UQCRC2, NDUFS1, LRP10, YWHAQ, SLIRP, KHDC4, KRT10, MOAP1, IARS1, SMPDL3A, HSP90AA1, EPRS1, UBE2D3, GRN, MGST3, GABARAPL2, CAPZA2, MDH1, NCKAP1, KRT7, PDGFC, NPC2, CCNI, NCBP2, XPO1,
SUCLG2, DCTD, COPB1, COMMD8, MTX2, MST1R, SERPINE2, ACTG1, LSM8, NLRP2B, POLR2K, CASP7, KIF5B, TWF1, UCKL1, MTPAP, PFKP, VMP1, SNRPD3, SHOC2, PSME1, SEMA3C, RALB, GNPAT, DHRS7,
DDX1, TRAPPC3, TPM4, CNIH1, DDX46, PPA2, SRP9, MRPL42, ACOT9, MAPK1IP1L, TAGLN2, MRPL34, CDC20, DEK, ADI1, ZBTB35, RPLP1, CCT7, TMEM14A, RDH11, OXCT1, TGFBR2, CSNK1A1, RNPEP, PCBP1,
BTBD1, HIGD1A, SAR1B, IGFBP7, GET1, ATP5F1C, HEATR1, CAP1, CERS6, CNIH4, NUP54, IMPA1, CD320, ALS2CL, OXSM, KCTD3, AKAP11, TMEM106B, LOC128125822, MAP7D1, RPS29, ARF1, NGRN, DPM1, DNM1L,
TUBG1, CDKN3, CSE1L, TSNAX, TMED7, RPL39, SLC75A1, G3BP2, SERINC1, OAT, PALLD, VDAC1, LAPTM4B, TUBA1B, RPL23A, PRKAR1A, MTMR6, PRKAA1, RPS26, CTSV, GRHPR, CAPZB, CHMP5, RUVBL1, PLK2,
PSMA3, LAMC2, YIF1A, LIN7C, MICU2, RPL21, NETO2, PCMT1, ATP6V1G1, MRPL39, MAPKAP1, CENPS-CORT, SKIC8, S100A10, SKP1, TMCO1, BIRC2, HSPA8, RAB4A, ZFR, POLG2, NCK2, GOLGA4, ZNF207, INTS13,
MICALL1, SLC25A3, CYP51A1, MTREX, OSBPL8, NDUFS5, GSK3B, RPL32, DDHD2, CHEK1, CAPRIN1, ALDH18A1, PSMB2, PTPN13, PSMD10, MICA, PPP1R14B, PGRMC1, MTIF2, ITPRID2, TMX1, ARPC5, NDUFC1, LUC7L3, STN1,
SMYD2, SPTLC1, TMEM267, MRPS16, RMDN1, POLR1A, TFB2M, FDFT1, CSK, SEC11A, TXNDC5, CCT3, AVPI1, DCTN6, RHOT1, ACTR2, UQCRFS1, ST6GALNAC2, UTP20, ACBD3, PBK, GDE1, CALM1, RBFA, RPS3A,
CAB39, RPRD1A, BACE2, STK26, RPS27, RPS13, RABGGTA, AHNAK2, POLR2H, NDUFA8, RBBP7, LARP7, ANKRD17, SECISBP2L, DNAJC15, COXFA4, CCDC6, ARF4, NBR1, FABP5, BHLHE40, SEC23A, CKAP5, VAMP3, ALG5,
KARS1, MYZAP, YAP1, SNRPG, DAG1, IL18, CHMP4B, GPSM2, SLC25A5, DNAJA1, PDLIM2, SLC25A32, FZD6, FERMT1, FLNA, SSBP1, ZNF106, MRPL19, GOLT1B, SUSD6, LYSET, IMPDH2, ATP5PF, ASDURF, DDA1,
TRIP12, SNX2, EIF4G1, LANCL1, ESRP1, MEMO1, TRAPPC8, NHP2, VAPA, OSBPL1A, VPS26A, FIP1L1, TOR1AIP1, CAPN7, LGR4, RPL41, ORMDL2, KIF14, RPS17, HACD3, KIF2C, SLC6A15, RANBP9, RAB5A, COL17A1,
ALDH1A3, ACSL3, TMEM50A, COMMD1, ATP5F1A, PITPNB, HP1BP3, RPL30, RPS18, CLINT1, PON2, HEXB, DHX29, JMJD1C, TOP2B, ACTR3, RFK, KRT6A, HSPA4L, UTP3, TUBA1C, PRPF18, SCD, GTF2H5, SOX15,
IDE, AMZ2, SPRR1B, PIGF, KCNN4, KRT81, VWF, WASF3, RHOA, ACSL1, MPZL1, BCAP29, KIFBP, NPLOC4, ZMYND11, TCF12, ANP32B, RAB23, NUP37, MAP1LC3B, KANSL1, S100A11, MACF1, RPL6, PHKB,
ING3, MYOF, UQCR10, DCBLD2, EFNA1, UBA2, GOLGA7, IQGAP1, HEBP1, EIF4EBP3, RIOK2, CDC25B, BTG3, RPS21, CDK1, MYL12B, GNL2, CDPF1, EFEMP1, PIGP, SET, RPLP0, EMC7, PPP3CA, CCT4,
IBTK, WWTR1, ZC3H7A, MIOS, CDC73, MTDH, POLR2B, CSTF3, GALNT1, LGALS3BP, XPOT, ZMPSTE24, NEK9, GPR87, ATP5IF1, DYNLL1, WDR1, TM4SF1, TMSB4X, CLIC4, TACC3, MIS12, HNRNPA2B1, MPC1, PRMT3,
LOC102724428, KIF23, GGNBP2, NOL7, UBP1, DERA, TSG101, PPP2R3C, FGFBP1, ATRAID, DAAM1, SH3D19, PTPN11, MBD1, EIF1, COX6C, RPS23, ICE2, ZNHIT3, ECHDC1, ILK, PSMD5, URI1, PEX2, SKIC3,
S100A3, TACC2, GNAI1, NOAZFP, MFAP1, NOC3L, NMD3, ALG8, RAB22A, FN1, SESN1, NPTN, ZBTB11, EIF4E, RPS27L, CBX1, NNT, ALG11, CD46, S100A9, CXCL1, REXO2, TXNL1, VPS54, HMGN1,
MRPS18B, PSMG2, NIPSNAP2, ATIC, BCLAF1, GRB2, DDX5, TNIP1, OSBPL10, TIMM13, UBE2E1, PSMA5, NOLC1, SH3BP4, C1GALT1, GNB2, NDUFB5, CGGBP1, BICD2, VPS28, USP21, RAP1GDS1, S100A2, RPL14, SOAT1,
TBCA, RNF167, TMA7, LPL, AKAP10, POTEF, STOM, EEF1A1, WAC, ETFB, ATOX1, KPNB1, SNX4, ZC3H15, LARS1, BST2, EIF1B, ITGAE, UPF2, MID1IP1, ACYP1, AASDHPPT, ANXA5, GLB1, RPA3,
MVP, RPL12, SLC25A24, RPL27A, EMC6, MOCS2, TAB2, COMMD3-BMI1, MACROH2A1, SEPTIN10, GCSH, PPIP5K2, ROCK1, F3, AXIN1, PPA1, NEDD8, CNRIP1, HOXA10-HOXA9, SPCS1, SRP72, MFN1, RPS10, FKBP1C, RSRP1,
ITGA6, PLEC, PTGES, AIMP1, RPL9, SLTM, UBA3, RWDD2B, MRPS7, CLNS1A, TSEN34, SKIC2, OSMR, TRAM1, SMARCE1, TOM1L1, RWDD1, MARCHF7, RPL4, REPIN1, ABCF3, SEMA3B, EBAG9, CD59, GNA11,
RCOR1, PGM1, DCTN4, MIDEAS, SCYL2, MNAT1, SNX24, ERLIN1, PAIP1, BCL7B, NUDT9, PRDX4, CDC45, RNF11, PPP2CA, RPL36AL, COX8A, PDIA3, PFDN1, GPHN, TOP2A, EIF4A3, UNC119B, PCMTD2, GOLPH3,
NPIPB5, TECR, MRPL24, ADAR, UAP1, SMTN, IMMT, MAPKAPK2, ERMP1, PALS1, DYNC1LI1, ACLY, ANP32E, CCT8, RPS12, GNAI2, INF2, CEBPZ, DYNLRB1, RPS4X, RPS6KA3, EPPK1, TXNL4B, CCT5, CYTH1,
SUMF2, TARBP1, MRPS15, ID3, COMMD3, TAF9, MPC2, ACTN4, DCLRE1A, APOO, SLC31A2, NDUFB6, MAGED1, ARL5A, RPL17-C18orf32, TUBA1A, XRCC5, DEXI, NBPF10, F2RL1, AKTIP, FASTKD1, HYAL2, ATP6V0B, ATP5PO,
ADO, AHCTF1, LSM4, KIF20A, ITGAV, REEP5, SF3B1, PARP1, LARP1, EIF4A2, CRTAP, AGPAT5, LYRM2, UEVLD, LRPAP1, GHITM, BECN1, PTS, ISCU, PSMB1, TM9SF1, TPGS2, MAPKAPK3, GNB1, UTP6,
RPS6, ADNP, GNG10, EZH2, TOMM6, MXRA7, SLC25A46, OXLD1, NAA15, CCNA2, POLD4, DSC3, EHBP1, HNRNPDL, COX6B1, CALM2, ITGB6, NME4, PITX2, DCAF6, NDUFB1, SMC4, WASL, SREBF1, TM2D1,
LBR, BCL10, PPIA, RPS2, DONSON, MAP4K4, KLF5, PTPN3, MTO1, SDHD, RDX, COCH, PWP1, MISP, ZNF185, ELOF1, ARL4A, RPS24, TPT1, WSB2, TMED10, RNF4, TMEM14B, CDIPT, SETMAR,
CD81, SUB1, VPS35, NDRG3, HSPE1, ENTR1, PSMA6, MGST2, MCAM, LINC02762, LAMB1, TIGAR, CHPT1, SPDL1, FKBP9, H3-3A, ZMYM4, CEP55, MKKS, UBB, CCL18, SEH1L, CD151, RPS7, NELFCD,
GRSF1, DHCR7, IMPDH1, CDA, AP2M1, ACTN1, MYCBP, S100P, UBE2K, TMEM184C, LAMB3, LAMTOR2, RAB11A, CNBP, RBL2, RTCB, KRT18, MKRN2, HINT1, SUPT16H, GALNT11, MMADHC, ITGB1BP1, SSR1, STXBP2,
MRTFB, CENPA, CISD1, NDUFV2, SIGMAR1, RPL37, RBBP4, LSM3, ENY2, PLAT, CENPX, SQOR, MEAF6, TMED2, PPP2R2A, SPINK2, LRFN4, IFI35, RABGGTB, ERGIC2, CORO1C, DNAAF2, TMEM230, PCDHB11, LTBP3,
LSM1, FBXW4, TSPAN13, SMC5, COX5A, PREPL, TULP4, PRKAG2, HMMR, CNOT8, CSTF1, EGFR, MOB1A, PEF1, ARL6IP1, PRKAG1, SLC19A2, HMGCR, SDHC, TIPIN, BASP1, CLK4, ENDOG, PGK1, GTF3A,
PIK3R4, SLC6A14, POLR2G, TERF2IP, POLR2I, MBIP, MRPL57, POLR2F, THOC7, CCDC59, PMS2, DAZAP2, GDI2, MRPL40, ATP5PD, AKAP8, ZWILCH, SERBP1, ATP13A2, TAX1BP3, SRFBP1, DYNC1I2, HNRNPD, LOC124908558, NIT2,
CCDC90B, INTS8, ALCAM, CTSB, HSPD1, RCOR3, POMP, RPL7A, HSD17B12, NME7, STK25, GTF3C3, PFDN2, ZFYVE21, VAMP8, PSMG1, SNX6, LMAN1, CNOT7, TBCB, RAB1A, GPN3, MRS2, NOP10, SGPP1,
SCAMP2, CRLF3, LSM2, MRPS33, TAC4, NPY1R, ETFA, LAMP2, SPG11, LDLR, CAMLG, TP53RK, CAPZA1, RPS27A, COX5B, WASHC4, NSA2, PUM2, APOOL, TDRD7, RPL11, RACGAP1, VAT1, BMS1, DYNLT1,
EXOSC9, MRPL35, UQCRC1, CDK2AP1, BNIP2, TMEM168, DYNLT3, ATP6V1D, ATP5PB, PIK3R1, DLGAP5, EIF3I, GTF2H3, ERH, NDUFS4, ZNF24, KDELR2, HAX1, SERPINB6, TAF9B, ANPEP, TMEM185B, INPP4B, NBEAL2, FRYL
